Set: ABL1.CAMK1D.CAMK2G.CDK2.FRK.FYN.HCK.LYN.MAP2K1.MAP2K2.MAP3K2.MAP4K5.SRC.STK10.STK24.STK4.TNK2.TXK NMH002 FIBRNPC 24H:BRD-K99964838-001-05-1:10
Species: Homo sapiens
Database: KEA3, L1000FWD kinase drug targets library
Content: genes that change under drugs that target the kinase (L1000)

Genes (415):
DCN, MTF2, CETN2, COL1A2, ANXA4, KRT5, PLK2, GALNT12, MME, PGAM1, DUSP22, SPOCK2, DHCR7, CD44, GM2A, ADO, MUC1, ALDOC, NFIL3, NPTX2, SCEL, CTSH, MSLN, TTR, KRT14,
PIR, UBQLN2, PTGIS, SCARB1, ITGBL1, KCTD12, SH3BP4, STS, IDI1, ISLR, MEF2C, AQP3, CST7, THBS2, SCGB1A1, EFS, MAF, VAT1, STC2, KLK10, EPYC, SFTPB, DBI, NRN1, XYLT1,
CTSC, TMEM158, AACS, SCD, CDC42, NUAK1, DPYSL3, BIRC5, STAR, RLN1, SFRP4, CYP4B1, STX1A, EPHB2, KRT19, ELN, SH3BGRL, AKR1B10, F2RL1, KIF20A, MX2, CALCA, MN1, LPIN1, PDZD2,
FKBP11, IFI6, SFTPA2, COL10A1, SGCE, ACACA, FDPS, BDNF, MMP3, CCN1, SYCP2, KCNJ15, FADS1, RAMP1, BST2, CXCL9, FLRT2, RCAN1, HOPX, SLC25A1, H1-2, SREBF2, PLN, FCGR2B, RHOB,
AKT1, CXCL14, SCGB2A2, MCOLN1, RARRES2, SEC22B, AKAP12, ALDH3A1, AHNAK2, LDLR, ZNF589, TOX3, ASXL2, HPRT1, CYP26B1, TST, FSD1, GPC3, KLK8, ARL6IP1, TNFAIP2, DDX21, LAMB1, BHLHE40, STXBP1,
SORBS2, NMI, IFI44, RAD23B, MMP9, ACLY, PLS3, IL11, SLC4A4, CHL1, DDX3Y, DLX2, ZNF185, F3, SEMA3C, PLOD2, SAT1, SKIC8, MCFD2, MSR1, KRT15, RHOF, NBL1, LEF1, PODXL,
EGFL6, NUSAP1, TM7SF2, ADGRG2, IGL, NELL2, FASN, FBLN1, FGF1, AP2B1, CHIC2, NR2F1, PEA15, CITED2, RBP1, QPRT, ACAT2, BTG3, PIEZO2, CD46, GADD45B, OAS1, PTP4A1, CFB, PHLDA1,
GPM6A, WNT5A, UGCG, TCN1, CLDN1, SDC2, ENPEP, VEGFA, LYPD1, FST, CHIT1, HSD17B11, TMEM97, ACP5, MX1, CD9, ST6GALNAC5, MYC, CD86, NPEPL1, DUSP1, MSMO1, ZNF43, TMPRSS4, SC5D,
HPGD, ME1, MVD, ASPH, TWF1, MYO1B, PSENEN, FLRT3, GZMA, EFHD1, SLC39A14, BHLHE41, ALDH5A1, EGR2, MDK, TRAF5, SULF1, FILIP1L, FGF13, SGMS1, FBP1, ADAMDEC1, PSMB8, MXRA5, CALB1,
AKAP9, RAB2A, PVALB, WNT5B, IFIT1, DKK3, ME3, PRDX2, POLR2I, ANOS1, ANK2, MAOB, SPON1, PLPP3, MGP, TPD52, COL8A2, CXCL12, GNG11, ENDOD1, EBP, PIP, CANT1, PRF1, DNAJB1,
CHST15, SERPINF1, GABRP, IRS2, HMGCR, LSS, TMC5, CXCL1, SMYD3, CLTB, PRPSAP1, ELOVL6, KLK6, TSC22D3, FABP4, CST6, SERPINB9, SPINK1, HEBP1, RALGDS, IGFBP5, GZMB, HMGCS1, CTSK, SP110,
TSPAN13, TFPI2, MTMR11, GCLM, CLIC5, NLRP2, MFAP5, CRIM1, SLC2A6, AKR1C1, RUVBL2, NTS, STOM, RPS4Y1, UGT2B28, GAS7, CD8A, FRY, COL16A1, CXADR, CD58, IPO13, LIMCH1, ECM2, MOXD1,
IRF5, COMP, CAPG, IDH1, INSIG1, CXCL13, GNLY, MYH10, FDFT1, SERPINE1, CA12, CPE, NDRG1, DLC1, SFRP1, TMEM135, AEBP1, CHD7, NAT1, CELF2, FADS2, NEFH, TNC, NIPSNAP1, PNPLA3,
SQLE, SNAI2, RDH11, SCNN1A, CYP51A1, CXCL6, ESRP1, RNF128, EFNB2, IFIT3, SOD2, SFTPC, ENPP2, DHCR24, TFAP2B, TBX3, ZFPM2, ADGRL4, RBPMS, PON2, ZNF586, GNA11, OPTN, PCP4, HEY1,
IFI27, ALDH7A1, CTTN, STC1, SCGB2A1, MFAP4, ICAM1, TFPI, COL14A1, PPP1R1A, LGALS1, ARHGEF3, ATG3, OBSL1, PLBD1, NSDHL, ELOVL5, FEZ1, SSPN, KYNU, PEBP1, PDGFRL, KIF5C, AOC1, LGALS3,
UGT2B15, NEAT1, CRYBG1, KLRK1, COL1A1, PHYH, AKR1C2, GRB14, TSPAN4, NKG7, ABCA1, SLC7A11, OGN, MYCBP, SMURF2, KLK11, GPM6B, FGF2, PYGL, SLC26A2, LTBP3, TCP1, ACSL3, TSPAN8, EIF5A,
GAL, HSD17B12, TREM2, AMIGO2, ALOX15B, DACT1, PBX3, BTG2, PLK1, CD74, HSD17B7, MXRA7, PERP, FABP3, USP13
